Gene list: Pimitespib_SW 900
Species: Homo sapiens
Database: Harmonizome dataset Tahoe Therapeutics Tahoe 100M Perturbation Atlas
Description: Pimitespib perturbation in SW 900 cell line (Tahoe Therapeutics)
Set type: drug perturbation
Association: gene-drug perturbation associations by differential expression of gene following drug perturbation
Measurement: gene expression by RNA-seq

Increased expression (100):
- PHLDA1 (pleckstrin homology like domain family A member 1)
- STC2 (stanniocalcin 2)
- APLP2 (amyloid beta precursor like protein 2)
- HIVEP2 (HIVEP zinc finger 2)
- ZSWIM6 (zinc finger SWIM-type containing 6)
- FOSB (FosB proto-oncogene, AP-1 transcription factor subunit)
- PKM (pyruvate kinase M1/2)
- ENO2 (enolase 2)
- ATP2B1 (ATPase plasma membrane Ca2+ transporting 1)
- GRB10 (growth factor receptor bound protein 10)
- SSBP2 (single stranded DNA binding protein 2)
- FOS (Fos proto-oncogene, AP-1 transcription factor subunit)
- GLIS3 (GLIS family zinc finger 3)
- FNDC3B (fibronectin type III domain containing 3B)
- GPATCH2L (G-patch domain containing 2 like)
- HIPK2 (homeodomain interacting protein kinase 2)
- ARIH1 (ariadne RBR E3 ubiquitin protein ligase 1)
- TXNIP (thioredoxin interacting protein)
- MBNL1 (muscleblind like splicing regulator 1)
- ASPH (aspartate beta-hydroxylase)
- EREG (epiregulin)
- PPP1R15A (protein phosphatase 1 regulatory subunit 15A)
- B2M (beta-2-microglobulin)
- ESYT2 (extended synaptotagmin 2)
- INTS6 (integrator complex subunit 6)
- FOSL1 (FOS like 1, AP-1 transcription factor subunit)
- SEMA4A (semaphorin 4A)
- TIPARP (TCDD inducible poly(ADP-ribose) polymerase)
- MAPKAPK2 (MAPK activated protein kinase 2)
- AGPAT4 (1-acylglycerol-3-phosphate O-acyltransferase 4)
- GPC6 (glypican 6)
- FAT1 (FAT atypical cadherin 1)
- MGAT5 (alpha-1,6-mannosylglycoprotein 6-beta-N-acetylglucosaminyltransferase)
- ATXN1 (ataxin 1)
- SEPTIN9 (septin 9)
- SFTPA2 (surfactant protein A2)
- SLC2A3 (solute carrier family 2 member 3)
- IFI27 (interferon alpha inducible protein 27)
- ZFP36L1 (ZFP36 like 1 zinc finger CCCH-type)
- CRIM1 (cysteine rich transmembrane BMP regulator 1)
- VEGFA (vascular endothelial growth factor A)
- MAP1B (microtubule associated protein 1B)
- PTK2 (protein tyrosine kinase 2)
- SLC2A1 (solute carrier family 2 member 1)
- EIF5 (eukaryotic translation initiation factor 5)
- AHRR (aryl hydrocarbon receptor repressor)
- P4HA1 (prolyl 4-hydroxylase subunit alpha 1)
- NR3C1 (nuclear receptor subfamily 3 group C member 1)
- ANKRD28 (ankyrin repeat domain 28)
- NFATC2 (nuclear factor of activated T cells 2)
- NPAS2 (neuronal PAS domain protein 2)
- C6orf62 (chromosome 6 open reading frame 62)
- SIPA1L2 (signal induced proliferation associated 1 like 2)
- RFX2 (regulatory factor X2)
- SGMS2 (sphingomyelin synthase 2)
- LGALS3BP (galectin 3 binding protein)
- LOC102724023 (glutamine amidotransferase class 1 domain containing 3B)
- HERC4 (HECT and RLD domain containing E3 ubiquitin protein ligase 4)
- SHC1 (SHC adaptor protein 1)
- KDM4C (lysine demethylase 4C)
- RFX3 (regulatory factor X3)
- NEK1 (NIMA related kinase 1)
- RND3 (Rho family GTPase 3)
- ATP9A (ATPase phospholipid transporting 9A)
- EGR1 (early growth response 1)
- LRBA (LPS responsive beige-like anchor protein)
- MTR (5-methyltetrahydrofolate-homocysteine methyltransferase)
- ZC3HAV1 (zinc finger CCCH-type containing, antiviral 1)
- LRP5 (LDL receptor related protein 5)
- CRY1 (cryptochrome circadian regulator 1)
- IFI6 (interferon alpha inducible protein 6)
- NALF1 (NALCN channel auxiliary factor 1)
- CYP1B1 (cytochrome P450 family 1 subfamily B member 1)
- KCNMA1 (potassium calcium-activated channel subfamily M alpha 1)
- TTC19 (tetratricopeptide repeat domain 19)
- SOS1 (SOS Ras/Rac guanine nucleotide exchange factor 1)
- MMAB (metabolism of cobalamin associated B)
- TTC28 (tetratricopeptide repeat domain 28)
- LTBP1 (latent transforming growth factor beta binding protein 1)
- NFKBIA (NFKB inhibitor alpha)
- ECE1 (endothelin converting enzyme 1)
- RASAL2 (RAS protein activator like 2)
- IMMP2L (inner mitochondrial membrane peptidase subunit 2)
- NDRG1 (N-myc downstream regulated 1)
- IGF2BP2 (insulin like growth factor 2 mRNA binding protein 2)
- FTH1 (ferritin heavy chain 1)
- KDM2A (lysine demethylase 2A)
- MYADM (myeloid associated differentiation marker)
- DDX60 (DExD/H-box helicase 60)
- SVIL (supervillin)
- UACA (uveal autoantigen with coiled-coil domains and ankyrin repeats)
- NQO1 (NAD(P)H quinone dehydrogenase 1)
- RPS10 (ribosomal protein S10)
- RPL35A (ribosomal protein L35a)
- JARID2 (jumonji and AT-rich interaction domain containing 2)
- FHIT (fragile histidine triad diadenosine triphosphatase)
- TMBIM6 (transmembrane BAX inhibitor motif containing 6)
- BPNT2 (3'(2'), 5'-bisphosphate nucleotidase 2)
- VEGFC (vascular endothelial growth factor C)
- PHC2 (polyhomeotic homolog 2)

Decreased expression (100):
HSPA5, PTGS2, PTMA, HSP90B1, CANX, FN1, NPM1, S100A6, ATP1B1, NAMPT, TPT1, ITGA1, TMSB10, ARL6IP1, SQSTM1, ITGA2, AHR, HIF1A, OSMR, CXCL8, H1-0, NAP1L1, BZW1, KDM3A, OGA,
RPS27A, ERRFI1, BASP1, IER3, ZNF217, GNAS, AHNAK, NRG1, TMEM263, PRRC2C, MARCHF6, ARF1, HDLBP, ELL2, CALU, YWHAZ, SOX4, TMSB4X, SLC5A3, HLA-B, UBC, IFI16, VCL, IRF2BP2, SPTBN1,
CENPF, TM4SF1, RRBP1, GNB1, SPAG9, APBB2, ASH1L, TPR, CALR, ANKHD1, ACBD3, PDIA4, ANKRD11, SLC25A37, ARID4B, MT2A, EIF3A, P4HA2, POLR2A, RACK1, ZMYND8, AFF4, NUCKS1, LCORL, HNRNPH1,
CALM2, EPS8, MKI67, RPL26, NEK7, SLC25A36, RBM39, RPS24, SCD, VIM, ACSL4, ARHGAP35, AHNAK2, PALLD, SDC4, RBM25, ANLN, NPC1, ACTN4, UBR5, STAU1, CTNND1, TFPI, RAD21, SLC38A2
